# LJP005 HEPG2 24H-SB590885-1.11

Organism: Homo sapiens
Source: Enrichr library LINCS L1000 Chem Pert
Set type: genes differentially expressed after treatment with a drug or compound
Resource: https://clue.io/

Up-regulated or higher (50):
AKR1C1, ANPEP, HMGCS1, AHNAK, CX3CR1, HMGCS2, ADCY7, GSTA1, BLVRB, CFB, CD24, QPRT, SC5D, GSDMB, PDCD4, BLNK, SESN1, CBS, ID2, SCD, PRKCA, AKR1C3, TARP, PPARG, ISG15,
CEBPA, F13A1, CA12, GOLGA8H, KYNU, IFI44, ERBB2, ABAT, HBB, SERPINA1, SLPI, SYNE2, MAF, ID4, APOC1, EDEM1, LEPR, ACAT2, IL10RA, TMT1A, HMOX1, ID1, AKR1C2, HSDL2, FADS1

Down-regulated or lower (57):
- CEMIP (cell migration inducing hyaluronidase 1)
- MAGEA3 (MAGE family member A3)
- DDAH1 (dimethylarginine dimethylaminohydrolase 1)
- THBS1 (thrombospondin 1)
- THBS2 (thrombospondin 2)
- SPRY1 (sprouty RTK signaling antagonist 1)
- CCN1 (cellular communication network factor 1)
- SPRY2 (sprouty RTK signaling antagonist 2)
- MAPK13 (mitogen-activated protein kinase 13)
- GREM1 (gremlin 1, DAN family BMP antagonist)
- TSPAN4 (tetraspanin 4)
- PLOD2 (procollagen-lysine,2-oxoglutarate 5-dioxygenase 2)
- CADM1 (cell adhesion molecule 1)
- TIMP3 (TIMP metallopeptidase inhibitor 3)
- MUC5B (mucin 5B, oligomeric mucus/gel-forming)
- IER3 (immediate early response 3)
- SULF1 (sulfatase 1)
- ANXA3 (annexin A3)
- PHLDA2 (pleckstrin homology like domain family A member 2)
- ARHGAP29 (Rho GTPase activating protein 29)
- COMP (cartilage oligomeric matrix protein)
- FGFR4 (fibroblast growth factor receptor 4)
- CA8 (carbonic anhydrase 8 (inactive))
- ABLIM1 (actin binding LIM protein 1)
- IGFBP7 (insulin like growth factor binding protein 7)
- TFF3 (trefoil factor 3)
- DKK1 (dickkopf Wnt signaling pathway inhibitor 1)
- CHN1 (chimerin 1)
- SAMD4A (sterile alpha motif domain containing 4A)
- RGCC (regulator of cell cycle)
- SLCO4A1 (solute carrier organic anion transporter family member 4A1)
- CXCL9 (C-X-C motif chemokine ligand 9)
- COL11A1 (collagen type XI alpha 1 chain)
- NXN (nucleoredoxin)
- AREG (amphiregulin)
- COL3A1 (collagen type III alpha 1 chain)
- DUSP6 (dual specificity phosphatase 6)
- ETV1 (ETS variant transcription factor 1)
- CCNE2 (cyclin E2)
- MAFF (MAF bZIP transcription factor F)
- INPP1 (inositol polyphosphate-1-phosphatase)
- BMP4 (bone morphogenetic protein 4)
- AEBP1 (AE binding protein 1)
- TNFRSF11B (TNF receptor superfamily member 11b)
- ADM (adrenomedullin)
- EPCAM (epithelial cell adhesion molecule)
- PAWR (pro-apoptotic WT1 regulator)
- CDH11 (cadherin 11)
- MAP2K3 (mitogen-activated protein kinase kinase 3)
- CSRP2 (cysteine and glycine rich protein 2)
- ICAM1 (intercellular adhesion molecule 1)
- LUM (lumican)
- SRM (spermidine synthase)
- SERPINE1 (serpin family E member 1)
- ANO1 (anoctamin 1)
- HMGA1 (high mobility group AT-hook 1)
- SEH1L (SEH1 like nucleoporin)
